Organism: Homo sapiens
Source: Harmonizome dataset Carcinogenome Chemical Perturbation Carcinogenicity Signatures
Set type: small molecule perturbation
Association: gene-small molecule perturbation associations by differential expression of gene following small molecule perturbation
Measurement: gene expression by L1000 assay

Increased expression (28):
NOTCH1, RPL39L, LCN2, CIAO3, P4HTM, INPP4B, NR1H2, RRS1, HSPA1A, ABHD6, CHN1, PLS1, DIPK1A, FOS, SULF1, DCUN1D4, CDC45, IKBKE, NFATC4, FCHO1, IKZF1, GPATCH8, SLC27A3, ETS1, BTK,
PPP1R13B, BZW2, FGL2

Decreased expression (27):
LDHD GNAS NRIP1 SLC7A5 IARS2 DNAJA3 TLCD3A FBXL12 YTHDF1 WASHC4 PCK2 NGRN TXNDC9 CCP110 HERPUD1 PLEKHJ1 S100A4 RFC2 CMTR1 TOMM34 STAT1 DPM1 ADGRL3 TMOD1 MVP
UBA52 DXO

Gene set: CRCGN013_HEPG2_24H:E01
d-mannitol 40.2 um perturbation at 24 h in HEPG2 (Carcinogenome)
